metergoline-6744
Homo sapiens, Harmonizome dataset CMAP Signatures of Differentially Expressed Genes for Small Molecules

Set type: small molecule perturbation
Association: gene-small molecule associations by differential expression of gene following small molecule perturbation
Measurement: gene expression by microarray

Increased expression (100):
- AAGAB (alpha and gamma adaptin binding protein)
- AQP3 (aquaporin 3 (Gill blood group))
- ARL14 (ARF like GTPase 14)
- ARTN (artemin)
- ATF6B (activating transcription factor 6 beta)
- ATF7IP (activating transcription factor 7 interacting protein)
- BMP8B (bone morphogenetic protein 8b)
- C3 (complement C3)
- CCND2 (cyclin D2)
- CD24 (CD24 molecule)
- CD58 (CD58 molecule)
- CDC42 (cell division cycle 42)
- CFAP410 (cilia and flagella associated protein 410)
- CHAC1 (ChaC glutathione specific gamma-glutamylcyclotransferase 1)
- CLCA2 (chloride channel accessory 2)
- CNOT9 (CCR4-NOT transcription complex subunit 9)
- COQ7 (coenzyme Q7, hydroxylase)
- CORO2B (coronin 2B)
- CRYBG2 (crystallin beta-gamma domain containing 2)
- CTH (cystathionine gamma-lyase)
- CTSS (cathepsin S)
- CXCR4 (C-X-C motif chemokine receptor 4)
- CYBRD1 (cytochrome b reductase 1)
- DHRS7 (dehydrogenase/reductase 7)
- EDIL3 (EGF like and discoidin domains 3)
- EFR3B (EFR3 homolog B)
- EGR1 (early growth response 1)
- ELOVL2 (ELOVL fatty acid elongase 2)
- ELOVL5 (ELOVL fatty acid elongase 5)
- FAS (Fas cell surface death receptor)
- FBXL18 (F-box and leucine rich repeat protein 18)
- FDPS (farnesyl diphosphate synthase)
- FLOT1 (flotillin 1)
- FMOD (fibromodulin)
- FZR1 (fizzy and cell division cycle 20 related 1)
- GALK2 (galactokinase 2)
- GAS7 (growth arrest specific 7)
- GCNT3 (glucosaminyl (N-acetyl) transferase 3, mucin type)
- GK (glycerol kinase)
- GUK1 (guanylate kinase 1)
- HAPLN1 (hyaluronan and proteoglycan link protein 1)
- HDAC6 (histone deacetylase 6)
- HEATR6 (HEAT repeat containing 6)
- HIPK3 (homeodomain interacting protein kinase 3)
- HPS1 (HPS1 biogenesis of lysosomal organelles complex 3 subunit 1)
- HSP90B1 (heat shock protein 90 beta family member 1)
- HTR3B (5-hydroxytryptamine receptor 3B)
- IGFBP1 (insulin like growth factor binding protein 1)
- IMPG2 (interphotoreceptor matrix proteoglycan 2)
- INSIG1 (insulin induced gene 1)
- KDM7A (lysine demethylase 7A)
- KIAA0040 (KIAA0040)
- KRAS (KRas proto-oncogene, GTPase)
- LCOR (ligand dependent nuclear receptor corepressor)
- LGALS8 (galectin 8)
- LHFPL2 (LHFPL tetraspan subfamily member 2)
- LIPG (lipase G, endothelial type)
- LPIN1 (lipin 1)
- MAP3K13 (mitogen-activated protein kinase kinase kinase 13)
- MAPK8IP3 (mitogen-activated protein kinase 8 interacting protein 3)
- MEF2D (myocyte enhancer factor 2D)
- MINDY1 (MINDY lysine 48 deubiquitinase 1)
- MMP10 (matrix metallopeptidase 10)
- MRPS18C (mitochondrial ribosomal protein S18C)
- MST1 (macrophage stimulating 1)
- MST1L (macrophage stimulating 1 like (pseudogene))
- MT1M (metallothionein 1M)
- NOD1 (nucleotide binding oligomerization domain containing 1)
- NR4A2 (nuclear receptor subfamily 4 group A member 2)
- NUPR1 (nuclear protein 1, transcriptional regulator)
- OAS1 (2'-5'-oligoadenylate synthetase 1)
- PDCD4 (programmed cell death 4)
- PRKCE (protein kinase C epsilon)
- PRORP (protein only RNase P catalytic subunit)
- PTGS2 (prostaglandin-endoperoxide synthase 2)
- PTP4A3 (protein tyrosine phosphatase 4A3)
- RGS12 (regulator of G protein signaling 12)
- RIN3 (Ras and Rab interactor 3)
- RO60 (Ro60, Y RNA binding protein)
- S100A11 (S100 calcium binding protein A11)
- SFTPB (surfactant protein B)
- SLC15A1 (solute carrier family 15 member 1)
- SLC1A4 (solute carrier family 1 member 4)
- SLC4A4 (solute carrier family 4 member 4)
- SORT1 (sortilin 1)
- SYT5 (synaptotagmin 5)
- TBXA2R (thromboxane A2 receptor)
- TFPI (tissue factor pathway inhibitor)
- TMED7 (transmembrane p24 trafficking protein 7)
- TNFAIP3 (TNF alpha induced protein 3)
- TRIL (TLR4 interactor with leucine rich repeats)
- TRIM29 (tripartite motif containing 29)
- TRIM3 (tripartite motif containing 3)
- TRMO (tRNA methyltransferase O)
- USP22 (ubiquitin specific peptidase 22)
- VGLL3 (vestigial like family member 3)
- VHL (von Hippel-Lindau tumor suppressor)
- ZFP30 (ZFP30 zinc finger protein)
- ZNF76 (zinc finger protein 76)
- ZSCAN18 (zinc finger and SCAN domain containing 18)

Decreased expression (99):
ADAM2 ADAM23 ARMCX4 ASAP1-IT1 ATP1A3 BFSP1 C1QTNF1 C1RL C22orf46P CAPN15 CASS4 CBL CD3D CD79A CEP170B CIDEC CNN1 CPZ CRMP1 CRYBA2 CSRP3 DAGLA DCLRE1A DNM3 ELOA2
FAM120C FBRS FOXRED2 FRMD8 FRS2 GALNT14 GPR3 GPRASP1 GREB1L GTF2A1 HDAC11 HOXA7 HYI ICOS IFT140 IRF2BP1 ISYNA1 JHY KCTD15 KHDRBS2 KIAA0319L KRT4 LAMC3 LHPP LIME1
LINC00597 LOC100286895 LRP3 MACF1 MAGEH1 MBL1P MICAL3 MILR1 MTSS2 MUC3B NOCT OR2F1 PACS1 PCOTH PDE8B PDK4 PIK3R2 PITPNM1 PKD1L1-AS1 PKD2L2 QSER1 RAD54L2 RAPGEFL1 SCIN SCUBE3
SETD6 SLC12A8 SLC16A6 SNTG1 SPRYD7 SPTLC3 STEAP4 STON1 SULT1B1 SUZ12P1 THBS3 TMEM120B TMEM212 TPCN1 TRPV6 TUBB2B USP5 VGF WDR62 XAB2 XRCC3 ZNF358 ZNF549 ZNF778
